# CPC008 VCAP 6H-ncgc00242341-01-10.0

Organism: Homo sapiens
Source: Enrichr library LINCS L1000 Chem Pert
Set type: genes differentially expressed after treatment with a drug or compound
Resource: https://clue.io/

Up-regulated or higher (30):
- NRG1 (neuregulin 1)
- MELK (maternal embryonic leucine zipper kinase)
- BSPRY (B-box and SPRY domain containing)
- ACTL7A (actin like 7A)
- IGHM (immunoglobulin heavy constant mu)
- ANKRD12 (ankyrin repeat domain 12)
- HSP90B1 (heat shock protein 90 beta family member 1)
- ERLIN1 (ER lipid raft associated 1)
- VPS26C (VPS26 endosomal protein sorting factor C)
- C11ORF48
- EP300 (EP300 lysine acetyltransferase)
- AMT (aminomethyltransferase)
- CD84 (CD84 molecule)
- TMEM258 (transmembrane protein 258)
- HSPH1 (heat shock protein family H (Hsp110) member 1)
- PTK2B (protein tyrosine kinase 2 beta)
- KLHL21 (kelch like family member 21)
- CDHR1 (cadherin related family member 1)
- DICER1 (dicer 1, ribonuclease III)
- MPC2 (mitochondrial pyruvate carrier 2)
- SYNGR3 (synaptogyrin 3)
- CYP2W1 (cytochrome P450 family 2 subfamily W member 1)
- AMZ2 (archaelysin family metallopeptidase 2)
- FN1 (fibronectin 1)
- EML3 (EMAP like 3)
- ALDOB (aldolase, fructose-bisphosphate B)
- DTL (denticleless E3 ubiquitin protein ligase adapter)
- CD81 (CD81 molecule)
- DHX29 (DExH-box helicase 29)
- ZNF586 (zinc finger protein 586)

Down-regulated or lower (14):
- TAX1BP1 (Tax1 binding protein 1)
- ZNHIT6 (zinc finger HIT-type containing 6)
- PTPN13 (protein tyrosine phosphatase non-receptor type 13)
- KRT16 (keratin 16)
- CCDC81 (coiled-coil domain containing 81)
- NPAS1 (neuronal PAS domain protein 1)
- BTBD3 (BTB domain containing 3)
- RPAIN (RPA interacting protein)
- AQP1 (aquaporin 1 (Colton blood group))
- ZNF148 (zinc finger protein 148)
- STK38 (serine/threonine kinase 38)
- RPL28 (ribosomal protein L28)
- ZNF783 (zinc finger protein 783)
- JPT2 (Jupiter microtubule associated homolog 2)
